Organism: Mus musculus
Source: Enrichr library RNAseq Automatic GEO Signatures Mouse
Set type: genes differentially expressed between conditions of a GEO RNA-seq study

Up-regulated or higher (250):
Prom1 Cmas Celf2 Camk1 Cdh13 St8sia6 Cdk2ap2 Tlr13 Pgs1 Tmem278 Ankrd1 LHFP Myo1d Crim1 Myct1 Dynlt4 Tmem26 Scrn1 Prxl2c Angpt2 Eif4ebp1 Noct Klhl24 Sod3 Kcnj8
Gadd45a Tgif1 Ank Ccl12 Pcgf5 Mapk15 Epdr1 Tmem204 Smim20 Cited2 Hes6 Slc39a4 Akr1b10 Igf1r Scn3a Maf1 Mtmr10 Rusc2 Uqcrh Paqr7 Ypel3 Clip3 Cox8a H6pd Lrrc8d
Xylt1 Sgip1 Adcy3 Pik3r5 FUT10 Flcn Snca Vmn1r181 Cyria Kirrel1 Pcdh20 Adamts7 Cox7a2 Abcb1a Cd63 Nherf1 Prf1 Pmel Thbs1 Mkrn1 Pole4 Esm1 Ss18l2 Tmem184c Slc17a5
Mtfr1 H2aj Zfp629 Glrb Nrxn2 Stard5 Spry1 Camk2b Pim3 Chic2 Ifrd1 Agpat5 Dbn1 Lgr6 Ccr1 Mfap3l Rnf141 Ptp4a3 Preb Cd200 Npepl1 Tnfrsf26 Adm Rassf2 Abcb1b
Fbxo32 Fzd2 Gab1 Hlx Prxl2a Slc6a6 Lrrk2 Nt5c Prune2 Slc50a1 Coro2b Tbc1d15 Dner Usp16 Cd86 Ptpn13 Tprg1l Pcyt2 Slc22a23 Chkb Litaf Cyth2 Nmb Tbc1d4 Tmem192
Rars1 Stk25 Cttnbp2nl Sh2d2a Frrs1 Bmp6 Dnah17 Trem1 Atp6v1e1 Rhd Cyba Fam114a1 Amn Dipk2a Rragd Txnl4a Ivns1abp Srpx2 Slc38a1 Pink1 Fetub Scn5a Mapt Lmbr1l Dbi
Calcoco1 Casp3 Rasa3 Rasgef1a Lrch1 Slc38a6 Fam89b Cd14 Ssu72 Ccn2 Iah1 Ppfibp2 Tuft1 Arhgap15 Mc4r Tcp11l2 C1qtnf9 Hspe1 Gabarapl1 Pim1 Cdc14b Edn1 Slc22a17 Tspan15 Gfpt2
Apba2 Cebpd Ntn4 Ntaq1 Znrf1 Tagln3 Rin2 Dusp10 Smg8 Kif3a Kif21b Pmaip1 Odc1 Frzb Eva1b Exoc6 Ing2 Ppm1j Ctsz Gstp2 Arid5a Creld1 Dhx40 Klf6 Cxcr4
Cpne7 Frat2 Bcl2l11 Trappc6a Runx2 P2rx2 Fn1 Gmfg Robo4 F2rl1 Mboat2 St3gal6 Tmem134 Gm525 Nxt2 Gfra1 Jade1 Hspb1 Bri3bp Retreg1 Mafk Rab3b Pde8a Sat1 Pms2
MARC2 Kit Ugp2 Eng Klhdc2 Adgrl4 Slc38a4 Gpsm3 Ccdc8 N4bp2l1 Trib3 Gnb4 Faap20 Cdr2 Gstm1 Scpep1 Tcf12 Rpl37rt Rasa4 Tnfrsf8 Kcng2 Pkib Il16 Gstp1 Cdk15

Down-regulated or lower (250):
Nfia, Cnksr3, Lynx1, Nrp2, Golim4, Nrep, Sptlc2, She, Nsg1, Fstl1, Adcy4, E2f2, Hspa12a, Grina, Nqo1, Tbxa2r, Elk3, Klf10, Has3, Spaar, H2ac23, Zfp467, Cavin3, Nipal4, Ackr3,
Reep1, B3gnt8, Pik3r1, Palm, Cfb, Pip4k2a, Slfn3, Kcnk5, A4galt, Vgll4, Nhsl2, Tamalin, Kdr, Nxn, Ccm2l, Kif26b, Ccl21a, Duoxa2, Cbfa2t3, Sema4d, Gfod2, Atp8a2, Slc6a9, Rbp7, Thsd1,
Arhgap27, Synpo, Eln, Caskin2, Tmem260, Ryr3, Itga6, Zhx3, Rgs7bp, A730049H05Rik, Rnase4, Tmem109, Podxl, Ptn, Ctsh, Cdc42ep2, Atp8b2, Ttc4, Dab2ip, Fbn1, Rab13, Wls, Tns2, Btnl9, Mafb,
Npr1, H1f0, Anpep, Tll1, Pcdh12, Emid1, Ppl, Dab2, Slc39a14, Stxbp6, Ccl21d, Postn, Mpp2, Sdc1, Mustn1, Elf4, Rps6ka1, Prcp, Itga9, Galt, Synm, Tspan9, Prrt4, Glod4, Tlnrd1,
Carmil1, Nr3c2, Ddit4, Stox2, Hpcal1, Tgfbrap1, Rrm2, Adamtsl4, Lifr, Dll1, Pgpep1, Ptpn14, Mfap2, Arf2, Naip2, Ablim2, Il11ra1, Adamtsl1, Naaa, Ece1, Erlin1, Tm6sf2, Plxdc1, Thbd, Gprc5c,
Colec11, Slco2a1, Cmah, Ccl21f, AI467606, Castor1, Dapk2, Fbln2, H2ac8, Ttyh1, Galnt18, Col23a1, Ipo11, Angptl2, Tgm2, Kif23, Ucp2, Dennd2a, Limch1, Trib2, Clspn, Flvcr2, Slfn2, Arsj, Fzd6,
GM20388, Il17ra, Olfml2a, Meox2, Chd9, Oaz2, Dusp2, Fam110d, Pglyrp1, Thsd4, Duox2, Tk1, Tmem86a, Ephb4, Arhgef10, Sema3d, Mylk, Ly6e, Itih3, Tspan5, Igfbp5, Tnfrsf11a, Cbx5, Jmy, Adam10,
Cd40, Fah, Gas6, Zfp423, Hspa12b, Cgnl1, Tmem158, Cdc42ep5, Igf1, Homer3, Vsir, Dipk1b, F11r, Mras, Npl, Zfp367, Rcan1, Acap1, Pthlh, Map3k1, Espl1, Ppp3ca, Ntn1, Pkn3, Icam2,
Bgn, Armc9, Nkd1, Card10, Arhgef3, Septin6, Adamts9, Pcp4l1, Sulf1, Shc1, Sord, B4galt4, Plec, Frmd4b, Tgfb3, Mknk2, Abi3bp, Atp2b4, Amigo2, Fgd6, Tie1, Sema3a, Ushbp1, Chp2, Htr2b,
Mroh7, Ppm1f, Bmp1, Tek, Gjc2, Rapgef5, Ecm2, Sirpa, Slc16a12, Fndc1, Gja4, Mmrn2, Sumo3, Timeless, Ehd2, Timp3, Kbtbd11, Pparg, Hacd4, Nod1, Efnb2, Pitpnc1, Abcd1, Foxc2, Pyroxd2

Set: Lymphatic Endothelial Acute Ang2 GSE141262 1
Study: GSE141262
